Neuron Gene Module From Cerebral Cortex PMID18849986
Mus musculus, Enrichr library HDSigDB Mouse 2021

Study: PMID:18849986
Set type: gene signatures collected for Huntington's disease research
Resource: https://www.hdinhd.org/

Genes (868):
B3galnt1, Rabep1, Mapk1, Ccnc, Hsp90b1, Rad17, Rcor3, Prpf4b, Tulp4, Acadvl, Zmynd11, Ptprf, Tmem248, Prune1, Prickle4, Macroh2a1, Mapk8, Maml1, Bub3, Kcnj3, Marchf6, Tpm4, Mapk14, Rchy1, Hlf,
Hadha, Txndc15, Srrt, Armcx6, Prnp, Usp10, Wac, Selenot, Tbc1d9, Dpf3, Serinc1, Ptgr2, Timm10b, Snrpd1, Dnajb4, Rab11a, Ptbp3, Acsl3, Arpc2, Me2, Nbr1, Hsph1, Hspa13, Chmp1b, Tram1,
Trim23, Tspan9, Cops8, Slc25a40, Calm3, H2az2, Sfpq, Calm2, Ywhah, Jmjd6, Txndc9, Tspyl5, Adam10, Atf2, Il6st, Ythdc2, Eif3b, Zer1, Scyl2, Trpc1, St8sia1, Blvra, Ppm1e, Rgs4, Hspa14,
Edem3, Pfdn5, Crkl, Fam13b, St6gal1, Rims1, Aqp6, Scarb2, Dnaaf5, Senp3, Vsnl1, Mtx1, Oaz1, Pde4b, Gnb1, Ikzf4, Sart3, Med13, Uba5, Polr2m, Capn7, Rpl3, Col6a1, Ube2n, Bcl2l1,
Zfyve9, Atp2b4, Pgrmc1, Eif5, Tra2a, Atp6v1b2, Smc3, Ftsj3, Ywhaq, Pcnx2, Bmpr2, Gcn1, Cox11, Ylpm1, Tmed2, Strap, Slc12a4, Atp8a1, Mlx, Kmt2a, Asic1, Mllt10, Dst, Wbp4, Cryzl1,
Smarce1, Rpl38, Parn, Akap10, Map2k1, Arpp19, Fdx1, Rpl15, Cdkn2c, Cyld, Elp4, Dlg1, Dstyk, Rps6ka2, Eif4ebp3, Pex19, Ubap2l, Matr3, Api5, Aip, Epb41l3, Kif3a, Hccs, Atp2a2, Hsbp1,
Pabpn1, Mutyh, Nnt, Rcn2, Mrpl42, Snrpn, Psip1, Adk, Eef1e1, Klhl7, Ube4b, Socs2, Pde6d, Atp6v1d, Ndc1, Arl1, Cnot8, Timm17a, Pds5b, Ttpal, Mbnl1, Mapk9, Gtf2h1, Max, Rbm38,
Engase, Kcnab1, Ube2v2, N4bp2l1, Hspd1, Fhl1, Nars2, Ywhaz, Hspa4l, Zwilch, Dlg2, Dclk1, Btrc, Prkaca, Itsn2, Fli1, Pdp1, Nsg1, Galk2, Ssx2ip, Zkscan5, Jarid2, Dctd, Ndufb5, Ppp1r12a,
Rrm1, Cacnb2, Ndst1, Ankhd1, Actr2, Trib2, Kcnj9, Azin1, Ebag9, Sertad2, Panx1, Taf1d, Vcan, Mrpl35, Srsf2, Spcs3, Mapkapk5, Gabrb3, Arhgef9, Uba52, Abi1, Ttc33, Chn2, Ncor1, Tpd52,
Rad23b, Epha5, Ap2b1, Wbp1l, Ank2, Ddost, Ecpas, Vsig10, Cxcl12, Psap, Snapc3, Gusb, Ttc3, Drd1, Utp3, Utrn, Usp7, Coro1c, Rsrp1, Tmem14a, Gmeb2, Cdc40, Bhlhe40, Klhdc2, Scn2a,
Nudt4, Lrp12, Trim33, Cdk17, Tbl1xr1, Ndufs4, Ilrun, Tubgcp3, Rbbp4, Ramp1, Stk10, Atp2b2, Atp1b1, Gucy1b1, Nrxn1, Zc3h14, Rngtt, Ric3, Cebpg, Pex5, Ankrd26, Sorbs1, Acly, Arl4c, Unkl,
Pnma1, Polr2k, Aggf1, Abat, Csnk1a1, Gmfb, Hdgfl3, Mfsd6, Opa1, Coasy, Vamp4, Ppp1r16b, Tm2d3, Aida, B4galt6, Becn1, Dgki, Far2, Etfdh, Sec23a, Rabep2, Ddx18, Arl6ip5, Xrcc5, Grb10,
Grsf1, Gtpbp4, Rnaseh1, Cask, Pcyox1, Prkacb, Hnrnpul2, Tmem50b, Spag9, Kpna4, Nrcam, Med7, Polrmt, Ipo5, Uso1, Map1b, Ubxn4, Armcx3, Tbc1d5, Cul4b, Cdv3, Laptm4b, Srsf1, Hspa8, Cdc16,
Cul1, Aplp2, Gns, Gria1, Fam168a, Cct4, Lgals8, Ppm1a, Rrn3, Atp6v1a, Grin2a, Plcl2, Commd10, Gnb5, Nmd3, Trak1, Foxj3, Sf3a2, Ilf3, Cxcl14, Fkbp1a, Snrpa, Taf9b, Cep68, Dr1,
Nab1, Acp1, Nfatc2ip, Scamp1, Marchf7, Rgs5, Camk2a, Tsr1, Dcxr, Cpsf6, Syt1, Kcnj14, Crk, Eif4e2, Kcnv1, Cpd, Nprl3, Rps6ka3, Rufy3, Lig4, Prkcz, Map1lc3b, Rasgrf1, Cntn1, Agap1,
Fubp1, Ewsr1, Chst10, Cog4, Cdh2, Itfg1, Stip1, Cul3, Dhx15, Pdia6, Epb41l2, Ssrp1, Synj1, Snx3, Sqle, Tmeff1, Marchf5, Serf2, Dctn5, Ghitm, Dlat, Rfk, Bcap29, Ranbp2, Plcb1,
Gtf2i, Prdm2, Echdc2, Dcun1d4, Trim27, Atrnl1, Srebf1, Orai3, Ccng2, M6pr, Txn2, Cand1, Map2k3, Map2, Fgfr1, Pdhb, Pofut2, Phtf2, Atp6v1g2, Fads2, Cplx2, Sh3bp5, Adamts8, Eid1, Aar2,
Acacb, Stau1, Socs5, Fem1b, Srp72, Tomm22, Dnajc10, Rap1gds1, Hmgcr, Ids, Sptssa, Tusc3, Khsrp, Rsl24d1, Upf3a, Fgf12, Faf2, Ppfibp1, Ddx3x, Tcaf1, Dnaja1, Prr14, Dffa, Arf1, Cab39,
Trim32, Ube2l3, Sort1, Derl1, Bbs7, Atp6v1c1, Ints5, Pik3cb, Med6, Trappc3, Fbxo28, Vps45, Prkag2, Snx2, Exoc5, Ckmt2, Tm6sf1, Tac1, Ddx3y, Vldlr, Srpk2, Nap1l1, Eif1ax, Met, Prkra,
Glrb, Snurf, Atg5, Pafah1b1, Tmem183a, Slc38a7, Tox4, Snx4, Tfcp2, Chmp5, Ogt, Hmgcs1, Oga, Pitpna, Crebl2, Echdc1, Lin7c, Srsf3, Nenf, Hecw1, Mark1, Mcfd2, Wdr45b, Mtmr4, Dmd,
Nelfa, Arfgef1, Dctn4, Mat2a, Avl9, Carhsp1, Spsb3, Calm1, Hspa4, Hnrnpa0, Pkn1, Pla2g5, N4bp2l2, U2af2, Cdc50a, Limch1, Dhx9, Rab23, Canx, Leprotl1, Gabra5, Usp4, Rasa1, Tnfrsf21, Xpnpep1,
Peg3, Ensa, Ccdc6, Dazap2, Ralb, Ppid, Kyat1, Gphn, Hnrnpdl, Gon4l, Rab27b, Zeb1, Cyria, Sptbn1, Itsn1, Cdk13, Armc1, Lrrd1, Syncrip, Itgb1bp1, Zc3h15, Fbxw11, Prpf4, Mrpl3, Ptp4a1,
Stx7, Yipf5, Adcy2, Aasdhppt, Tmcc2, Dchs1, Rab3gap2, Abhd2, Eif4b, Dpysl3, Bclaf1, Rnf14, Rab4a, Ube2a, Ppard, Phtf1, Rsrc2, Orc4, Prune2, Abi2, Gdap1, Prkdc, Rbm6, Ube2b, Actn4,
Rab3gap1, Ing1, Zc3h4, Ppp3r1, Bag2, Rab2a, Pura, S100a1, Klhl12, Ptprd, Rps7, Plpbp, Nell2, Usp9y, Npepps, Camkk2, Picalm, Nudt21, Raf1, Glyr1, Wdfy3, Slc25a46, Dhrs3, Golga1, Cd46,
Galnt2, Mrfap1, Hypk, C2cd3, Dcaf1, Ddx1, Cttn, Mtrex, Med21, Itgb5, Poldip3, Rnf19a, Dusp9, Slc39a9, Csnk1g3, Ssr1, Slc39a8, Nolc1, Cdk14, Cntnap2, Pik3ca, Gas7, Scrn3, Cul5, Tra2b,
Smap1, Mapre2, Ets2, Cdr1, Map3k7, Tut7, Mbnl2, Isca1, Tbr1, Clasp2, Erbb4, Nptx1, Ube2d3, Hsd17b10, Smarca2, Fam193a, Rab14, Tmem184b, C1qbp, Kcnk1, Syn2, Ppp2r5c, Ppp3ca, Paics, Pcmt1,
Cmas, Set, Kpna1, Ptpn11, Dlg3, Rtca, Fus, Psme3, Pak1, Kifbp, Mfn1, Ran, Ccdc86, Yme1l1, Mef2c, Rbm25, Fgf14, Prkci, G3bp2, Pgk1, Cltc, Col11a1, Rnf146, Tmem230, Plxnd1,
Nfu1, Caprin1, Xpo7, Nol7, Fen1, Nfyb, Cdh8, Nbn, Idh3a, Letm1, Slc6a15, Ncoa2, Myo1b, Usp46, Ndrg3, Wtap, Snap25, Emc1, Serinc3, Napg, Atp6ap2, Nadk, Ncoa1, Bpnt2, Uqcrc2,
Copa, Mtmr1, Sptlc1, Arfip1, Bbs4, Slc39a6, Gorasp2, Rprd1a, Pop5, Ube2h, Arpc5, Bcan, Anapc5, Klc1, Pum2, Kif22, Tgfb3, Peg10, Psma3, Elavl2, Prmt5, Clcn4, Rad21, Rfx7, Fgf13,
Spen, Akap11, Bzw1, Agps, Golt1b, Abraxas2, Tomm6, Oxct1, Nlk, Sart1, Gosr1, Skp1, Fastkd2, Dnm1l, Abca7, Mmadhc, Flii, Gins1, Ankrd12, Prkar1a, Dusp3, Cib1, Cdc27, Gabrg3, Cited2,
Rpe, Cep57, Gad1, Clint1, Dzip3, Gde1, Ranbp9, St6galnac4, Nf1, Mtf2, Mafb, Ppp4r3a, Gin1, Myzap, Gabrg2, Mat2b, Ube3a, Kidins220, Gdi2, Cct2, Gls, Snca, Sod1, Tmx4, Rtn4,
R3hdm1, Arf4, Gtf2a2, Lancl1, Uchl5, Fam20b, Gemin2, Pja2, Serpini1, Sdhc, Gfpt1, Ppihl, Fam162a, Hsf2, Sumo3, Prepl, Creb1, Tm9sf2, Dhrs7, Bicd2, Pak4, Slc12a9, Nop53, Camsap1, Chn1,
Gapvd1, Rtf1, Twf1, Kbtbd11, Apbb2, Usp9x, Cdc5lrt1, Cd200, Dmpk, Pex3, Etf1, Reep5, Slc1a1, Yod1, Aldh3a2, Snx10, Fez2, Plekhb2, Fzd3, Prpf6, Dvl2, Lrpprc, Rab5a, Arih1, Pip4k2b,
Capza2, Ndufs1, Gria3, Ccdc88a, Aak1, Flot2, Sap18, Hspa9, Zbtb18, Plcb4, Tasp1, Ube2w, Metrn, Uchl3, Sh3bgrl, Zfand5, Ankmy2, Bcat1, Tpm1, Yaf2, Septin11, Rbfox2, Itga7, Tspan3, Cd164,
Zmynd8, Rere, Prdx3, Stk4, Itpr1, Cog5, Rock2, Nrip3, Riox2, Dip2c, Cpt1a, Rabggtb, Herc4, Tcf7l1, Zfr, Pde4d, Etv1, Tgoln2
